Organism: Homo sapiens
Source: Enrichr library LINCS L1000 Chem Pert
Set type: genes differentially expressed after treatment with a drug or compound
Resource: https://clue.io/

Up-regulated or higher (100):
- ACD (ACD shelterin complex subunit and telomerase recruitment factor)
- ANK2 (ankyrin 2)
- AOX1 (aldehyde oxidase 1)
- AP3S2 (adaptor related protein complex 3 subunit sigma 2)
- APMAP (adipocyte plasma membrane associated protein)
- ARL6IP4 (ARF like GTPase 6 interacting protein 4)
- ASPN (asporin)
- ATP2C1 (ATPase secretory pathway Ca2+ transporting 1)
- ATXN10 (ataxin 10)
- BRD3OS (BRD3 opposite strand)
- CARS2 (cysteinyl-tRNA synthetase 2, mitochondrial)
- CAST (calpastatin)
- CCND2 (cyclin D2)
- CDC14B (cell division cycle 14B)
- CGA (glycoprotein hormones, alpha polypeptide)
- CLCNKB (chloride voltage-gated channel Kb)
- COPS7B (COP9 signalosome subunit 7B)
- CRTAP (cartilage associated protein)
- DNMT1 (DNA methyltransferase 1)
- DUSP7 (dual specificity phosphatase 7)
- FBXO24 (F-box protein 24)
- FGFR4 (fibroblast growth factor receptor 4)
- FOXM1 (forkhead box M1)
- FSD1 (fibronectin type III and SPRY domain containing 1)
- GNG5 (G protein subunit gamma 5)
- GTPBP8 (GTP binding protein 8)
- H2BC8 (H2B clustered histone 8)
- HLA-DRA (major histocompatibility complex, class II, DR alpha)
- IER3 (immediate early response 3)
- IFRD1 (interferon related developmental regulator 1)
- IL16 (interleukin 16)
- IPPK (inositol-pentakisphosphate 2-kinase)
- IQCH (IQ motif containing H)
- ITGB1BP1 (integrin subunit beta 1 binding protein 1)
- ITPR1 (inositol 1,4,5-trisphosphate receptor type 1)
- KAZN (kazrin, periplakin interacting protein)
- KCND3 (potassium voltage-gated channel subfamily D member 3)
- KCNJ14 (potassium inwardly rectifying channel subfamily J member 14)
- KLHDC8A (kelch domain containing 8A)
- LAMC3 (laminin subunit gamma 3)
- LGALS8 (galectin 8)
- LGR4 (leucine rich repeat containing G protein-coupled receptor 4)
- LOC145678
- MAGI1 (membrane associated guanylate kinase, WW and PDZ domain containing 1)
- MAP2K3 (mitogen-activated protein kinase kinase 3)
- MARS1 (methionyl-tRNA synthetase 1)
- MCOLN1 (mucolipin TRP cation channel 1)
- MDN1 (midasin AAA ATPase 1)
- MEAK7 (MTOR associated protein MEAK7)
- MOCS2 (molybdenum cofactor synthesis 2)
- MOG (myelin oligodendrocyte glycoprotein)
- MPP3 (MAGUK p55 scaffold protein 3)
- MPZL1 (myelin protein zero like 1)
- NOX1 (NADPH oxidase 1)
- NPAS2 (neuronal PAS domain protein 2)
- NPFF (neuropeptide FF-amide peptide precursor)
- NPHP4 (nephrocystin 4)
- NPR1 (natriuretic peptide receptor 1)
- NPR2 (natriuretic peptide receptor 2)
- NPRL3 (NPR3 like, GATOR1 complex subunit)
- NPY (neuropeptide Y)
- NRIP3 (nuclear receptor interacting protein 3)
- NRP2 (neuropilin 2)
- NT5C (5', 3'-nucleotidase, cytosolic)
- NTRK2 (neurotrophic receptor tyrosine kinase 2)
- P2RY13 (purinergic receptor P2Y13)
- PGM5 (phosphoglucomutase 5)
- PIP4K2A (phosphatidylinositol-5-phosphate 4-kinase type 2 alpha)
- PPFIBP2 (PPFIB scaffold protein 2)
- PPIA (peptidylprolyl isomerase A)
- PPP1R14B (protein phosphatase 1 regulatory inhibitor subunit 14B)
- PPP2R5D (protein phosphatase 2 regulatory subunit B'delta)
- PRKX (protein kinase cAMP-dependent X-linked catalytic subunit)
- PRR16 (proline rich 16)
- PSMF1 (proteasome inhibitor subunit 1)
- RIPOR1 (RHO family interacting cell polarization regulator 1)
- RPA1 (replication protein A1)
- RPL3 (ribosomal protein L3)
- RREB1 (ras responsive element binding protein 1)
- RTN3 (reticulon 3)
- SFRP1 (secreted frizzled related protein 1)
- SHTN1 (shootin 1)
- SOS2 (SOS Ras/Rho guanine nucleotide exchange factor 2)
- SULT1E1 (sulfotransferase family 1E member 1)
- SYT1 (synaptotagmin 1)
- SYT11 (synaptotagmin 11)
- TAPBPL (TAP binding protein like)
- TBC1D1 (TBC1 domain family member 1)
- TCP10L3 (t-complex 10 like 3 (pseudogene))
- TCP11L1 (t-complex 11 like 1)
- TIMP3 (TIMP metallopeptidase inhibitor 3)
- TJAP1 (tight junction associated protein 1)
- TM4SF1 (transmembrane 4 L six family member 1)
- TM9SF1 (transmembrane 9 superfamily member 1)
- VEGFA (vascular endothelial growth factor A)
- WWC2 (WW and C2 domain containing 2)
- YME1L1 (YME1 like 1 ATPase)
- ZFAND5 (zinc finger AN1-type containing 5)
- ZNF10 (zinc finger protein 10)
- ZNF33B (zinc finger protein 33B)

Down-regulated or lower (48):
- ABCA5 (ATP binding cassette subfamily A member 5)
- ADAM28 (ADAM metallopeptidase domain 28)
- ADAMTS7 (ADAM metallopeptidase with thrombospondin type 1 motif 7)
- AKAP1 (A-kinase anchoring protein 1)
- ALX3 (ALX homeobox 3)
- AMMECR1 (AMMECR nuclear protein 1)
- AP1M2 (adaptor related protein complex 1 subunit mu 2)
- AQP5 (aquaporin 5)
- ARHGAP15 (Rho GTPase activating protein 15)
- ARHGAP35 (Rho GTPase activating protein 35)
- ARPC2 (actin related protein 2/3 complex subunit 2)
- ASCL1 (achaete-scute family bHLH transcription factor 1)
- ASGR2 (asialoglycoprotein receptor 2)
- ASMT (acetylserotonin O-methyltransferase)
- ATP6V0C (ATPase H+ transporting V0 subunit c)
- ATP6V1C1 (ATPase H+ transporting V1 subunit C1)
- CA14 (carbonic anhydrase 14)
- CCDC40 (coiled-coil domain 40 molecular ruler complex subunit)
- CD6 (CD6 molecule)
- CENPS (centromere protein S)
- CEP83 (centrosomal protein 83)
- CIB2 (calcium and integrin binding family member 2)
- CLDN7 (claudin 7)
- CPNE6 (copine 6)
- CREBBP (CREB binding lysine acetyltransferase)
- DEPDC5 (DEP domain containing 5, GATOR1 subcomplex subunit)
- DEXI (Dexi homolog)
- DHRS2 (dehydrogenase/reductase 2)
- DICER1 (dicer 1, ribonuclease III)
- DLEC1 (DLEC1 cilia and flagella associated protein)
- DSCR4 (Down syndrome critical region 4)
- EBF2 (EBF transcription factor 2)
- EXT2 (exostosin glycosyltransferase 2)
- FAM149B1 (family with sequence similarity 149 member B1)
- FAM153A (family with sequence similarity 153 member A)
- FKBP8 (FKBP prolyl isomerase 8)
- HADH (hydroxyacyl-CoA dehydrogenase)
- HFE (homeostatic iron regulator)
- HLA-DMA (major histocompatibility complex, class II, DM alpha)
- LINC01565 (long independently transcribed non-coding RNA 1565)
- NTRK2 (neurotrophic receptor tyrosine kinase 2)
- OXCT1 (3-oxoacid CoA-transferase 1)
- PGRMC1 (progesterone receptor membrane component 1)
- PRB1 (proline rich protein BstNI subfamily 1)
- SH3BP5 (SH3 domain binding protein 5)
- SQOR (sulfide quinone oxidoreductase)
- TOR1A (torsin family 1 member A)
- ZNF862 (zinc finger protein 862)

Set: CPC001 HCC515 24H-mek1/2 inhibitor-10.0
